# OR2L3

Organism: Homo sapiens
Source: Harmonizome dataset LINCS L1000 CMAP CRISPR Knockout Consensus Signatures
Set type: gene perturbation
Association: gene-gene associations by differential expression of gene A following perturbation of gene B
Measurement: gene expression by L1000 assay

olfactory receptor family 2 subfamily L member 3 (NCBI Entrez Gene Database, 391192)

Increased expression (250):
CPE SCGB2A1 G0S2 MMP2 FABP4 CP KRT23 MECOM STC2 DNAJA3 CFB ARG2 ACKR3 RGCC SLPI ASPN POLR2D ARNT2 RGS16 HSPA1A CADM1 BEX4 TFPI2 STK39 SERPING1
CD40 ALB COL15A1 SELENOP TACSTD2 TRIB3 PFKFB3 FGG HYOU1 SCGB1D2 HMGCS1 EGR1 C3 EGFL6 MICAL2 PCDH17 CRISP3 DPT WFDC2 ANXA3 SERPINA1 NIT1 SPARCL1 SC5D VTCN1
HSPA6 CD55 C5AR1 COL11A1 ID1 SGK1 ZNF395 RARRES2 INHBB MFAP4 LEPROT EPHX1 PLEKHM1 SLC27A3 A2M BTG2 GLUL DEFB1 TIMP1 ORM1 LRIG1 KRT17 ABAT KRT19 MET
CAV1 BCL2L2 CDKN1A EPCAM CLEC2B PAPSS1 FKBP4 CLDN1 COL3A1 NBPF10 TAX1BP3 CEBPB KRT18 MPZL2 TPBG GEM FBLN2 SLC19A2 BTBD3 ATF3 THBD PELI1 PCSK6 SOBP COMP
FADS3 COL6A1 ARMCX2 ANKS1A FGFR2 SERINC5 CYP4B1 IL1R1 SLC25A46 DHCR24 ADIPOQ RUNX1T1 GAS7 CYP26B1 TSPYL5 SPINK1 SCNN1A CILP TMPRSS4 XIC AQP1 ITIH5 TMED5 TGFBI TMBIM1
EZR DNMT3A IGFBP5 BCL6 PELO GPC3 EFNA1 CTSK ALOX5 CNN3 MYH10 ZNF165 DNAJB6 FGFR1 FBXO21 WIPI1 SNX7 DAAM2 SOD2 ALDH2 AZGP1 ATP6V1C1 PPP2CB PXDN TNFAIP6
SOX9 SNX13 EIF5B PRDX2 ETS2 OSMR DDR2 BEX1 SIRT3 SHC1 SIRPA SLCO3A1 KCNK3 S100A4 DLK1 PDE8A SERPINF1 BEX3 PDE2A TENT4A PEG10 PLIN1 LY96 SCARB2 COL6A2
HP AMPD3 MYC FN1 CLEC3B CASP4 CDH1 STIP1 EMC2 ST6GAL1 MEST MMP9 PDPK1 EMP1 WSB1 CHI3L1 MAN2A1 TCEAL9 CA2 GOLM1 TMCC1 WBP4 SST AREG CLEC7A
ANGPTL2 TULP3 APOB MN1 MIR22HG INHBE CITED2 TOX SOX4 S100A2 IRS1 RAP1GAP2 SPRY1 AHCYL1 CHST15 WDR19 TPPP3 NPC1 GNA11 NR4A1 ESYT1 CANX ACAD8 TNFSF10 FGA
CCNA2 CEACAM6 ZBTB35 RBBP8 MAFB FBLN1 ETS1 LRRFIP1 ADIRF APOH TASOR2 CD93 HCP5 NCOA2 BAG3 CXCL10 GJA1 RAPGEF5 PLK2 HOXD1 BRD4 USP22 OLFML2B C1S EGR3

Decreased expression (249):
SRC, LGALS13, SLC1A1, SRGN, ABCG2, GPM6A, RPS4Y1, LAMP5, TPM2, PLK1, CLCA1, HOPX, POLE2, UBE2S, TMEM38B, DES, NXT2, NUSAP1, RARRES1, SRPX, GATM, CDH2, TNIK, MEF2C, AKT3,
EDF1, RCAN1, TNC, DCXR, LY86, BIRC5, AOC1, SMARCD2, AKR7A2, ATP8A1, SIDT1, ACE2, CLDN8, AKR7A3, HERC5, LRP4, DMD, SLC26A3, PIR, DIPK1A, EIF5, ACTC1, PDLIM1, TARP, CCNF,
IL2RG, CCL5, NQO1, RNASE2, RPL36, METRN, LIPG, ERP29, FABP7, CTSW, ECI2, PKIG, DNASE1L3, PRKCA, IGFBP2, KRT20, CBR3, PLGRKT, ATP5F1D, PLAT, SORBS3, NES, BMP6, F12, EAF2,
DPEP1, UGT2B17, ATP10B, ME1, KAT7, HMMR, PXMP2, GYPC, FPGS, NT5DC2, DHFR, CCDC85B, TRIM16, EEF1D, SLC27A2, LMNB2, EPHB2, IKZF1, SERPINB6, GBA3, DDX11, KLHDC8A, CENPE, ADA, NEBL,
SLC47A1, SCD5, REX1BD, PDE4D, GAP43, MRPL12, BBOX1, OGFOD3, PDE4B, MAP2K2, TNFRSF17, PLP1, KANK1, FAR2, HBD, PCK2, SATB2, C1orf115, BAMBI, GATA6, WNT5A, UBE2E1, KDM5D, TFF1, TRAF1,
LGALS1, SLC5A6, CREG1, MTA1, IGFBP6, AGR2, PTTG1, PLIN3, HMGB2, RFC2, MUC2, NKG7, TSEN2, CTNNB1, CD8A, PSIP1, PMS2P5, KCNJ16, CDC42EP3, MELK, ARHGAP6, LOC730101, CDH17, PPP3R1, NKX2-1,
REG1B, BZW2, CREB3L1, MIR9-1HG, STAT4, COPS7A, UNG, NVL, FABP1, SI, HPRT1, PCGF2, FCGBP, BRINP3, POPDC3, CALB1, ACOX2, DEFA6, SLN, MAB21L2, ZNF586, PMP2, FKTN, RFTN1, MAP2K6,
HOXA11, SPINK4, KIF20A, PRMT1, FLNC, HACD1, MAP3K5, MARCKSL1, PITX3, TIMP4, PADI2, WWTR1, HEPH, FGFR4, RNH1, NUDT11, CXCL5, CEACAM5, SNCA, CPS1, BIN1, F8, TENT5C, MAPKAPK2, ANP32B,
CD48, DPP6, PRL, STMN2, CST7, TMEM160, RAMP1, GLYAT, PTP4A2, CD3E, MEP1A, TPM4, CHST11, GPA33, DHRS11, ANXA6, EXOG, DKK1, LY9, BUB3, C9orf40, KLRK1, CYP4F2, NOP53, CYBA,
ATP5MC2, ADAMDEC1, TRPM3, TRIP10, RPL14, S100B, ASF1B, RPP40, DUSP2, SPINK2, PTPRZ1, TPX2, CRYBG1, DLGAP5, PCCB, B4GALT6, COL4A6, MYL1, SLC17A1, DEFA5, HSPB7, DET1, SLC25A37, SIVA1

Link: https://ncbi.nlm.nih.gov/gene/391192
